CPC013 MCF7 24H-BRD-K87909389-10.0
Homo sapiens, Enrichr library LINCS L1000 Chem Pert

Set type: genes differentially expressed after treatment with a drug or compound
Resource: https://clue.io/

Up-regulated or higher (101):
MRPL24, PTMA, NPR3, HIC2, PRDM5, ADRA2A, SEC63, KDM4A, GZMK, CLOCK, KCNA3, AGER, LIG3, DTX2, NR3C2, IL27RA, PRAMEF12, CPD, PTN, GSTK1, NRP1, ZSCAN2, PAX4, BAHCC1, TEAD3,
KIF22, UNC93B1, PPAN, PMEPA1, TBXA2R, NPR2, APOBEC3A, ATP6V0A2, PLCE1, HAX1, NR3C1, KCNJ3, ASAP2, TGM5, ID4, CTBP2, TAF6, FAM234B, RAB3GAP2, SNHG20, TMEM62, ZSCAN18, HUS1, NOX4, LDB3,
NPHS1, ITGBL1, TM4SF1, NRXN2, ZBTB24, IFT122, APOA1, PRAMEF11, MAPRE3, CYP1A2, NOS2, ZWILCH, ASMTL, INPP5D, MAB21L1, MIS18A, IDH3A, IFNW1, INPP5B, PBX1, TAF1D, NTRK2, IQCH, PRAME, HTR3A,
CCND2, RACGAP1, SULT1E1, DLGAP1, ABCC3, ARHGAP19, NPAS2, MAP4K5, DPYSL4, ZNF232, PTPRC, MPP3, HAB1, ARHGAP22, WFDC8, PRDM9, ZFAND5, KLK13, HBB, BCL6, COPS7B, PNOC, ANAPC5, PPP6R1, LOX,
OPRD1

Down-regulated or lower (188):
ABCF1, ABLIM1, ACAT1, ACO1, ACRV1, ACTB, ADAM10, ADCK2, AGBL2, AGRP, AIPL1, AKAP13, ALDOC, AMPD3, ANKRD55, ANXA11, ANXA5, APOO, ARAP2, ARG2, ARHGAP25, ARHGAP28, ARHGAP32, ARHGEF12, ARHGEF3,
ARID4B, ARID5B, ARIH2, ARL4C, ARPC2, ASB1, ASIC2, ASMT, ATP2C1, ATP6V1D, ATP8B4, ATXN7L1, AUH, BAD, BASP1, BAZ2A, BSPRY, C1GALT1, C2CD2, C6orf62, CA12, CALCA, CALML5, CALR, CAPNS1,
CARMIL1, CASP3, CAT, CCHCR1, CCNT2, CCT8, CD3G, CD4, CD6, CD80, CD84, CD86, CDC14A, CDC25B, CDK14, CDON, CENPC, CENPN, CEP112, CEP83, CES3, CHD3, CIITA, CISD1, CLCN7,
CNIH1, CNOT4, CNTLN, COA1, COPB2, CPN1, CRK, CROCC, CTSD, CUL4B, CXCR4, CYLD, DBP, DDX19A, DEGS1, DNAJA3, DNALI1, DUSP3, ELAVL1, ELF5, EML3, ETV7, FAM13A, FAM186A, FBRS,
FBXO11, FBXO21, FBXO46, FBXO9, FCAR, FCHSD2, FFAR3, FGF20, FGFR2, FKBP4, FKBPL, FOXC2, FTCD, FUBP1, FUBP3, GABARAP, GALNT2, GBP1, GFI1B, GGA1, GGTLC2, GNAS, GOSR1, GPR161, GPR37L1,
GPX7, GRB10, GRIN2C, GRM2, GYS1, H2BC5, HADHB, HAND2, HEBP1, HFE, HGFAC, HIKESHI, HLA-DRA, HLF, HLTF, HMG20B, HOXD10, HROB, HSPH1, HTR3B, ICAM3, IGHM, JADE2, KLHL21, MAP2K5,
METRN, MNAT1, MYL9, NGRN, NNT, NOP16, NREP, NUP93, NUSAP1, OXA1L, PAK6, PARP1, PHGDH, POP4, PPAT, PSMD2, PXDC1, QTMAN, RAB3GAP1, RALA, RHOV, RPL39L, SGCB, SKIC2, SLC25A14,
SMNDC1, SPAG7, STAT5B, TBP, TFDP1, TIMP2, TMCO1, TMEM97, TRAPPC6A, WASHC4, ZC2HC1C, ZNF451, ZNF586
